Organism: Homo sapiens
Source: Harmonizome dataset LINCS L1000 CMAP Signatures of Differentially Expressed Genes for Small Molecules
Set type: small molecule perturbation
Association: gene-small molecule associations by differential expression of gene following small molecule perturbation
Measurement: gene expression by L1000 assay

Increased expression (60):
1060P11.3, AKR1C1, AKR1C2, ARG2, BLNK, BTG3, CAV1, CD44, CD52, CHI3L1, CHN1, CHRDL1, CLIC2, COBLL1, CPE, CRABP1, CRYM, CXADR, CXCL14, DKK3, DOCK4, EXT1, FRZB, FTH1, GPM6B,
GPNMB, GSTP1, H1-2, HERPUD1, LGALS1, LITAF, MDFIC, MT1E, MT1F, MT1G, MX1, NANOG, NIBAN1, NPTX2, NXN, PCLO, PDE2A, PEG10, PEG3, PIK3CA, PLA2G4A, QPCT, RPL10, RRAS2, SAT1,
SDC1, SDC2, SHB, SLC6A8, ST6GAL1, ST6GALNAC5, TFPI2, TRIB3, UCHL1, WIF1

Decreased expression (35):
ADAMTS1, ADH5, BEX3, CD99, CLTC, CRISPLD2, CST3, DHCR7, EFNB2, EIF4G1, FDPS, FOLR1, FUT8, FZD7, GCH1, HMGCS1, HOXB7, INSIG1, KCTD12, LAMC1, LDLR, MAGEA12, ME1, MSMO1, MSRB2,
NOTCH3, NREP, NRN1, PI3, REEP1, S100P, SCYL3, SLC27A2, SQLE, TENT5A

Set: BRD-K90524085_-666_MCF7_6.0_h_10.0_um
